Organism: Homo sapiens
Source: Harmonizome dataset LINCS L1000 CMAP Signatures of Differentially Expressed Genes for Small Molecules
Set type: small molecule perturbation
Association: gene-small molecule associations by differential expression of gene following small molecule perturbation
Measurement: gene expression by L1000 assay

Increased expression (30):
SERPINB2, CXCL10, ERLIN2, ZNF185, PTX3, DHRS3, FBN2, TM4SF1, GBP1, PLAAT4, THBD, CCL5, AMIGO2, ALDH3A1, SPATA20, IRS1, IFI16, ST6GALNAC2, GLUL, MARCKS, 1060P11.3, KCNMA1, ARHGDIB, PAN2, EFNA1,
RFTN1, RARRES1, RMND1, ALCAM, NR3C1

Decreased expression (24):
- ACOT7 (acyl-CoA thioesterase 7)
- ARG2 (arginase 2)
- ASRGL1 (asparaginase and isoaspartyl peptidase 1)
- CDC6 (cell division cycle 6)
- CDK2AP1 (cyclin dependent kinase 2 associated protein 1)
- ENO1 (enolase 1)
- FADS1 (fatty acid desaturase 1)
- GINS2 (GINS complex subunit 2)
- GPI (glucose-6-phosphate isomerase)
- GPM6B (glycoprotein M6B)
- HOXC6 (homeobox C6)
- IGFBP2 (insulin like growth factor binding protein 2)
- LAGE3 (L antigen family member 3)
- LAPTM4B (lysosomal protein transmembrane 4 beta)
- LSM4 (LSM4 homolog, U6 small nuclear RNA and mRNA degradation associated)
- LTF (lactotransferrin)
- MCM6 (minichromosome maintenance complex component 6)
- MYBL2 (MYB proto-oncogene like 2)
- PGAM1 (phosphoglycerate mutase 1)
- POLE2 (DNA polymerase epsilon 2, accessory subunit)
- PRDX2 (peroxiredoxin 2)
- SCD (stearoyl-CoA desaturase)
- SMC1A (structural maintenance of chromosomes 1A)
- TUBB2A (tubulin beta 2A class IIa)

Gene list: BRD-K69932463_AZD-8055_MCF7_24_h_0.04_um
